Organism: Homo sapiens
Source: Enrichr library L1000 Kinase and GPCR Perturbations
Set type: genes differentially expressed after knockdown, knockout, mutation or overexpression of the named gene
Resource: https://clue.io/

Up-regulated or higher (300):
AAK1, ABCA2, ABCB11, ACOXL, ACR, ACTA1, ACTA2, ACVR1B, ADRA1A, ADRB1, AGRP, ALDH1L1, ALX4, ANXA2P1, AP3D1, APPBP2, ARHGEF12, ARHGEF4, ARSD, ASB4, ASMT, ATP1B4, ATP2B2, ATXN7, AVPR1A,
B3GALT1, B4GALT6, BAG6, BBS9, BPNT1, BRSK2, BTN2A3P, BTRC, C3orf36, C5AR2, CA5B, CACNA1E, CACNA1G, CACNG1, CACNG5, CCN6, CDC14A, CDK13, CDON, CEP295, CHAT, CHRM3, CHST4, CIITA, CISH,
CMC4, CNNM2, CNTNAP3B, COQ8B, CPSF4, CRELD1, CRYBA1, CTAGE1, CTIF, CUBN, CUL9, CYSLTR1, CYSLTR2, DCX, DDO, DLGAP4, DNAL4, EDAR, EDN3, EFNA4, ELP6, EPB41L4A-DT, EPM2A, ERAP1, ESS2,
ETV3, EVI5, FBXL18, FBXO21, FBXW10B, FIP1L1, FKRP, FMO6P, FN3K, FOXD3, FOXO3, FRK, FRYL, FSCN2, GAB2, GBX1, GBX2, GHRHR, GLI2, GLRA1, GON4L, GPLD1, GPR27, GPR31, GPR32,
GPR50, GPR68, GTPBP10, H4C13, H6PD, HCG4B, HCN4, HDAC5, HSPA12A, HSPA9, HSPG2, ICAM1, IDUA, IFNA1, IFNA21, IFT54, IL23A, IL26, IMPG1, IRGQ, IRX5, ITSN2, JPH3, JRKL, KBTBD2,
KCNQ4, KIAA1654, KIF24, KIF5C, KIR3DS1, KLF12, KLHL22, LGALS8, LINC00837, LOC100131298, LOC100507164, LYZL6, MAPK4, MAPK8, MBTD1, MCM3AP, MED12, MFSD12, MID1, MIP, MOS, MRPL40, MSH4, MTMR14, MTOR,
MYH3, NAT8B, NCOA1, NCSTN, NDUFB4, NEUROG2, NF1, NPHP1, NR2C1, NR6A1, NTSR2, NXPE4, NXPH4, ONECUT1, OR2B6, OR2J2, OR3A1, OR7C1, P2RX1, P2RX3, P2RY4, PBOV1, PBXIP1, PCDHA2, PCDHA9,
PCDHB17P, PCDHGA11, PDE12, PHKG1, PI4KA, PIK3R3, PIP5K1C, PITPNM3, PLA2G12A, PLEKHG3, PLIN2, PLXND1, POU4F3, POU6F2, PPIAL4A, PPP4R2, PPP6R1, PPY, PRDM10, PRDM2, PRPF31, PRPH2, PRR14L, PSME3IP1, PTPRO,
PTPRT, PTTG2, QSER1, R3HDM1, RAB9BP1, RAPSN, RASAL2, RASSF4, RGS11, RGS6, RHBDL1, RIMS2, RIPK2, RNF39, RPS6, RPS6KB1, RPS7, RREB1, RRP12, RTL10, RUNX1, RXFP3, SCRN3, SIK2, SLC22A17,
SLC22A2, SLC2A11, SLC2A4, SLC38A7, SNAPC4, SNX27, SP3P, SPATA31F2P, SPIN2A, SSH3, STX6, TAAR2, TAAR5, TACR1, TACR3, TAF13, TAS2R14, TAS2R3, TAS2R9, TAX1BP1, TBX1, TBX5, TCFL5, TCP10L3, TESPA1,
TET3, TEX28, THRA, TLK2, TLL2, TMEM144, TMEM177, TMEM212, TMEM63A, TNP2, TPI1, TRIP11, TRMT44, TSPY1, TSSK1B, TUB, TULP2, TXNRD2, UBQLN4, UBR2, UCP1, ULK1, USB1, UTS2, UVRAG,
VAV2, VENTXP1, VPS45, VPS53, WASHC4, WNT3, WNT8B, XIAP, YY2, ZBTB22, ZNF112, ZNF221, ZNF224, ZNF225, ZNF322P1, ZNF407, ZNF440, ZNF480, ZNF549, ZNF614, ZNF623, ZNF749, ZNF768, ZNF813, ZSCAN9

Down-regulated or lower (300):
SLC6A15, RAB8A, NPFFR1, BIN3, SEPTIN2, GPN1, ANAPC1, KPNA2, SENP7, LRRC20, MAP7D3, AMPD3, PDSS1, CAT, RPL15, OGG1, CALU, RND1, RBBP8, CDC25C, C6orf47, COPS6, ATP5F1B, RPL13A, TRMT11,
ITGB5, TSPAN9, SNRPA1, REEP4, ZNF239, SNRPA, POMT1, KLHL3, SLC68A1, CMC2, ATR, MRPL12, DCAF15, RPL30, RRP7A, LSM1, NKX6-1, ST8SIA5, NRF1, PTTG3P, KATNA1, SEPHS1, GPD2, OXCT2, ARK2N,
CDCA8, MIS12, PDLIM2, CDK2AP2, MPI, ABCG4, TADA3, PRPF18, GGPS1, CD248, ATF4, NADK, STRA13, AAGAB, POLG, ASIC1, BORCS8, SNRPB, EXO1, PHGDH, NEIL3, PLA2G4A, ORC6, NCBP1, HNRNPUL2,
APPL2, SNU13, LSM3, PARD3, SUZ12, MTRF1, SNX6, SUMO4, DGUOK, S1PR1, KARS1, PARPBP, LARP4, WDR12, GDF5, RASSF7, ESPL1, PPP1CC, PPIB, ZZEF1, P2RY10, GDF15, ZNF484, CTNNA2, CD81,
IGLL1, R3HCC1, NUP188, NIPSNAP1, NHEJ1, PLK1, ZNF696, MYO1C, AKR7A2, FAM86C1P, ZNF783, CD320, PIWIL2, ARF1, ENTPD2, LOC100507284, BNIP1, INTS7, C11ORF48, PANK4, STK24, DCPS, E2F1, RBM14, NPHS1,
SYNM, ACOT9, RRM2, KLK15, TP53TG5, AIMP2, GDF11, MYC, PRSS3, GRPEL1, UBL4A, MTO1, HMGN5, TPM1, EEF1G, NCAPH, HJURP, EWSR1, LSM4, PZP, GLUD2, GALK1, ANGEL1, RAD51, CLIP1,
CDC23, TIAL1, EIF4G2, HPRT1, FAM110D, S100A4, PSD4, THRAP3, APBB1, ZWINT, UBE2S, PKMYT1, DDX51, RRM1, ABCB8, CDC25B, IFNA6, DYNC1LI1, CDC20, TIMM9, RUBCNL, SLC9A5, NDC1, TMEM186, PLK4,
EFNA5, VKORC1, IGFALS, CSTF3, RXRG, CLTC, NCOA3, RPL32, OBSCN, CACNA1A, MOGAT2, RETREG2, MLEC, DIPK1A, PYGL, RPLP1, LMX1B, IL36G, TEX264, RBP3, PMVK, ASF1B, CENPO, KDM4D, KHDRBS3,
CDC42EP2, PLSCR1, BIRC5, CHRNA6, PTPN12, CSF2, RAD9A, C11orf58, USP3, DPAGT1, PIK3C2G, HAUS5, OSBPL10, MRPL39, COX8A, ROM1, UBR7, POLDIP3, TYMS, RPS2, PGK2, NEUROG3, GMPPB, MRPL23, BTN1A1,
SETD1A, HIF1AN, WRN, YBX3, EML3, NAALADL1, LSM14A, NUMB, HMBS, MRPL42, DRG1, MRPL20, PLEKHM1, EXOSC2, JADE3, MRPS30, SDHB, UIMC1, CDC123, METTL2B, SLC67A2, ZBP1, AARS1, PSMG2, TMEM238L,
PPP4C, SPCS1, RPS27A, CWF19L1, RTCB, GTF2H1, SLC25A5, AKR1B1, SIGIRR, AKAP11, KIFC1, NUP93, SUMO2, FRG1, MLL4, TUBB3, VGLL3, PTBP1, ISCU, KCNC2, BLMH, SMG6, CACTIN, ACADS, MCM6,
GFRA2, CUL3, STAMBP, PPP1R2C, EFL1, PDIA6, RPS29, SLC39A6, DCTN2, NUP85, GTSE1, NSL1, RNASEH2A, WDR59, LIG3, DDX39A, HSPB1, LCMT1, JPT2, TMEM121, TXN2, SBNO1, PFDN1, HIVEP3, CLK3

Gene set: GRK5 knockdown 96h A549
